Organism: Homo sapiens
Source: Enrichr library LINCS L1000 Chem Pert
Set type: genes differentially expressed after treatment with a drug or compound
Resource: https://clue.io/

Up-regulated or higher (40):
- ANKRA2 (ankyrin repeat family A member 2)
- BAHCC1 (BAH domain and coiled-coil containing 1)
- CCKBR (cholecystokinin B receptor)
- CHIC2 (cysteine rich hydrophobic domain 2)
- CWH43 (cell wall biogenesis 43 C-terminal homolog)
- DTNA (dystrobrevin alpha)
- FGA (fibrinogen alpha chain)
- GMNN (geminin DNA replication inhibitor)
- HAVCR1 (hepatitis A virus cellular receptor 1)
- HUNK (hormonally up-regulated Neu-associated kinase)
- HUS1 (HUS1 checkpoint clamp component)
- IGHM (immunoglobulin heavy constant mu)
- IL16 (interleukin 16)
- ITGA5 (integrin subunit alpha 5)
- ITGA6 (integrin subunit alpha 6)
- ITIH3 (inter-alpha-trypsin inhibitor heavy chain 3)
- ITIH4 (inter-alpha-trypsin inhibitor heavy chain 4)
- ITPR1 (inositol 1,4,5-trisphosphate receptor type 1)
- KAT7 (lysine acetyltransferase 7)
- KAT8 (lysine acetyltransferase 8)
- KDR (kinase insert domain receptor)
- LDHC (lactate dehydrogenase C)
- LOX (lysyl oxidase)
- MARS1 (methionyl-tRNA synthetase 1)
- MBNL1 (muscleblind like splicing regulator 1)
- MLNR (motilin receptor)
- MRPL15 (mitochondrial ribosomal protein L15)
- NHLRC2 (NHL repeat containing 2)
- NR0B1 (nuclear receptor subfamily 0 group B member 1)
- NR0B2 (nuclear receptor subfamily 0 group B member 2)
- NRIP3 (nuclear receptor interacting protein 3)
- NUBP2 (NUBP iron-sulfur cluster assembly factor 2, cytosolic)
- PCBD1 (pterin-4 alpha-carbinolamine dehydratase 1)
- PIGF (phosphatidylinositol glycan anchor biosynthesis class F)
- PRY (PTPN13 like Y-linked)
- SYNRG (synergin gamma)
- TM4SF1 (transmembrane 4 L six family member 1)
- WASHC3 (WASH complex subunit 3)
- WSB1 (WD repeat and SOCS box containing 1)
- ZKSCAN5 (zinc finger with KRAB and SCAN domains 5)

Down-regulated or lower (59):
- ABCA5 (ATP binding cassette subfamily A member 5)
- ABCA6 (ATP binding cassette subfamily A member 6)
- ABCD3 (ATP binding cassette subfamily D member 3)
- ADRB2 (adrenoceptor beta 2)
- AFF1 (ALF transcription elongation factor 1)
- AKR1C1 (aldo-keto reductase family 1 member C1)
- ALDH18A1 (aldehyde dehydrogenase 18 family member A1)
- AP1M2 (adaptor related protein complex 1 subunit mu 2)
- APOC4 (apolipoprotein C4)
- ARL4C (ARF like GTPase 4C)
- ARSD (arylsulfatase D)
- ASGR2 (asialoglycoprotein receptor 2)
- ASIC2 (acid sensing ion channel subunit 2)
- ATPAF2 (ATP synthase mitochondrial F1 complex assembly factor 2)
- AURKA (aurora kinase A)
- C6orf62 (chromosome 6 open reading frame 62)
- CACNB2 (calcium voltage-gated channel auxiliary subunit beta 2)
- CAPN10 (calpain 10)
- CAPRIN2 (caprin family member 2)
- CASP2 (caspase 2)
- CCL5 (C-C motif chemokine ligand 5)
- CCNL2 (cyclin L2)
- CDK10 (cyclin dependent kinase 10)
- CIB2 (calcium and integrin binding family member 2)
- DEPDC5 (DEP domain containing 5, GATOR1 subcomplex subunit)
- DSCR4 (Down syndrome critical region 4)
- DUSP3 (dual specificity phosphatase 3)
- DYNLL1 (dynein light chain LC8-type 1)
- EEF1D (eukaryotic translation elongation factor 1 delta)
- EHMT1 (euchromatic histone lysine methyltransferase 1)
- ELAVL1 (ELAV like RNA binding protein 1)
- EPHB2 (EPH receptor B2)
- ESRRA (estrogen related receptor alpha)
- GAPDH (glyceraldehyde-3-phosphate dehydrogenase)
- HEMK1 (HemK methyltransferase 1, mitochondrial release factors N(5)-glutamine)
- HLTF (helicase like transcription factor)
- HOXB8 (homeobox B8)
- JPT2 (Jupiter microtubule associated homolog 2)
- MARCKS (myristoylated alanine rich protein kinase C substrate)
- METRN (meteorin, glial cell differentiation regulator)
- NOX1 (NADPH oxidase 1)
- NR2C2 (nuclear receptor subfamily 2 group C member 2)
- NR2E1 (nuclear receptor subfamily 2 group E member 1)
- PPIA (peptidylprolyl isomerase A)
- PPIL2 (peptidylprolyl isomerase like 2)
- RAB27A (RAB27A, member RAS oncogene family)
- RAB3GAP2 (RAB3 GTPase activating non-catalytic protein subunit 2)
- RETREG2 (reticulophagy regulator family member 2)
- SLC25A16 (solute carrier family 25 member 16)
- SMYD3 (SET and MYND domain containing 3)
- TADA3 (transcriptional adaptor 3)
- TMEM258 (transmembrane protein 258)
- TMEM50A (transmembrane protein 50A)
- TSPOAP1 (TSPO associated protein 1)
- WDR26 (WD repeat domain 26)
- ZSCAN18 (zinc finger and SCAN domain containing 18)
- ZSCAN2 (zinc finger and SCAN domain containing 2)
- ZSCAN5A (zinc finger and SCAN domain containing 5A)
- ZSWIM1 (zinc finger SWIM-type containing 1)

Gene set: CPD002 PC3 6H-sertindole-10.0
